SFRP2
Homo sapiens, Harmonizome dataset CM4AI KOLF21J CRISPRi Gene Perturbation Atlas

secreted frizzled-related protein 2. This gene encodes a member of the SFRP family that contains a cysteine-rich domain homologous to the putative Wnt-binding site of Frizzled proteins. SFRPs act as soluble modulators of Wnt signaling. Methylation of this gene is a potential marker for the presence of colorectal cancer. [provided by RefSeq, Jul 2008] (NCBI Entrez Gene Database, 6423)

Set type: gene perturbation
Association: gene-gene perturbation associations by differential expression of gene A following perturbation of gene B
Measurement: gene expression by RNA-seq

Increased expression (217):
PTPRQ, SRSF9, HLX, FAM187B, LAPTM5, ZACN, ASB15, PI16, DUXA, KNG1, SDR9C7, GPR4, SLC22A11, CCDC81, OASL, PCDHA7, FOXD1, OR2A25, PRB1, RAET1G, RAET1E, HBA2, USH1G, IGFL3, CYP2E1,
TLX2, DIRAS2, C19orf38, OTUD6A, F7, GUCY2F, GUCY2D, OR2AJ1, LCN12, GLRA3, FOLR2, PRL, FOXA2, HGD, HES7, HES5, GLYAT, KCNB1, RASSF10, SLC25A41, CDKN2B, UCP3, CD69, LY6S, DYNLT4,
VEGFD, HTD2, CCDC9B, OTOA, ASB11, OTOR, CEACAM8, SMLR1, OR6F1, CGB3, DUSP29, THSD8, WASL-DT, WASH8P, RPS21-DT, TMDD1, ARMH2, PPDPFL, GARIN3, CFAP97D1, GARIN1A, SLC2A5, TMPRSS6, ATP2B3, PIWIL1,
CNOT8, BARHL1, RNF113B, GOLGA7B, LRIT3, ANXA10, MAL, CLDN9, CELA2A, OR10K1, ADRB1, NBPF14, HSPA6, GRAP, PCP4L1, GATA2, HNF1B, MOV10L1, LRRC72, PTH, C1orf87, SLFN12L, FNDC9, CT55, EDN3,
UBQLNL, CLRN2, S100Z, TBC1D13, PRM1, WFDC1, PCDHGB2, HP, STAB1, TOPAZ1, TCF21, ZMYND10, TMEM150B, CHRFAM7A, PLA2G4E, KRT17, ESAM, OR9Q1, SERINC4, APOC2, FIBIN, IGIP, GPR149, SPATA19, OPALIN,
CLEC18B, C22orf31, PPP3CC, ZNF831, OR52N5, CAPSL, TSPYL6, NCKAP5L, CGB7, LRTM3, FOXE3, CHI3L1, P2RX6, PATE4, HLA-DQA1, APOBEC2, TPPP3, PDCD1, GAD2, PPP1R3G, PF4V1, AVP, MMP12, DNAH1, RP1,
OR4D9, OR6B1, ITIH2, FAM81B, IL23R, FGF9, C21orf140, ABCA6, ERAP2, PMCH, TAS2R10, FUT5, ZPLD1, CHRM4, PAGE2B, EPO, GPBAR1, CLCA2, SLITRK6, TMEM86A, NPIPA3, TECRL, GRAPL, OR13A1, MOGAT1,
MANSC4, GDPD3, DUSP2, CA9, RRH, RBM20, C9orf43, NEBL, CD302, RGMA, MSC, NIBAN3, PRKRA, POLR2F, ETFB, NLE1, ATP5F1D, KIF27, GPR108, IGDCC3, HIGD1C, RGS17, RASGRP1, STK33, LHFPL1,
WDR17, ITGA9, CLIP1, SUSD6, NIN, PTMA, ZNF445, MAPK9, ZNRD2, ZSCAN32, DYSF, SKI, SRXN1, ARC, NAAA, PPP1R3F, NCAM1

Decreased expression (102):
SFRP2, CD177, WASF2, PCTP, OR2A42, FBXW7, CSMD3, KIF11, TTC39C, NTF4, ZNF14, CMKLR2, IKZF3, NTNG2, KCNJ13, KLK1, F13A1, PDE6G, ZZZ3, CRELD1, IL6R, RNF150, XKR8, H2BC21, COL8A1,
CCDC136, PCGF1, HNRNPH2, TMEM190, TXLNB, CNTNAP4, IL1R1, DNAJC5G, SERPINA10, CELF3, PCDHB11, FXYD2, CIMAP2, ABCG5, CD1D, TDRD1, LCN15, EPHX4, TMEM121, APOB, CLDN34, SMIM22, VXN, CAPN9, MC5R,
SLC11A1, NUF2, KRTAP5-11, NAT16, SLC31A2, KLK4, GLYATL1B, TMPRSS13, LOXL4, SPINT4, C10orf105, CBLIF, PPP2R5E, EIPR1, ORC4, OTUD3, MOB3C, DYNLT2B, GALR1, RNASET2, AGBL1, ATP8B2, AZIN1, RANBP2, SLC17A5,
APOBEC3C, PCYT2, SPMIP8, DTX3L, XPA, PSPH, LRRC37A3, WDR62, RSBN1, YAP1, NSUN6, CMKLR1, KANTR, USP32, PRSS51, SEC24A, COL6A6, NT5DC2, YIPF5, LUC7L3, ANKRD13C, IDUA, SCYL1, RINL, GSR,
C2orf15, SLC8B1
